Set: Dapagliflozin_NCI-H1792
Species: Homo sapiens
Database: Harmonizome dataset Tahoe Therapeutics Tahoe 100M Perturbation Atlas
Description: Dapagliflozin perturbation in NCI-H1792 cell line (Tahoe Therapeutics)
Set type: drug perturbation
Association: gene-drug perturbation associations by differential expression of gene following drug perturbation
Measurement: gene expression by RNA-seq

Increased expression (100):
KDM2A, FAM13A, GOLGA4, EEF2, USP34, P4HA1, UBR5, HSP90B1, NAV2, AKAP12, ELL2, NDRG1, SMAD3, SOD2, GPRC5A, HIF1A, TRIO, ESYT2, UBA6, P4HB, PDIA4, ABCA1, IGFBP3, TGM2, NGLY1,
MYH9, EGFR, PDK3, HSP90AB1, PFKP, ZNF292, ITCH, GRB10, PRELID2, TTC3, OS9, KMT2C, EFNA5, RUNX1, OGA, FTH1, TAS2R14, TANC2, SETD5, SDK1, PIAS2, CANX, PPFIBP1, JMJD1C, PARP8,
FHIP1A, FLNB, LIMCH1, PDE4D, RBPJ, PCBP2, COPA, NBAS, SLC6A6, YEATS2, MYO1B, PFKFB3, ATP13A3, ERO1A, CA12, HELZ, VEGFA, LMAN1, ZNF638, DYNC1H1, TAF15, MAP2K1, RICTOR, OTUD7B, ANO6,
SUCO, DST, RAB8B, ITGA2, CD109, MINDY2, SLTM, DPYSL3, MAML2, B4GALT5, KANSL1, H1-0, MARK3, PDIA3, PFKFB4, MXI1, PIK3C2A, MYCBP2, GYS1, ESCO1, PLEKHA2, VEGFC, RIOK3, FBXL13, LRRC49

Decreased expression (100):
TMSB10, GAPDH, VIM, FTL, CD55, CYP1B1, TPT1, RPLP1, GLCCI1, TFPI2, PITPNC1, EXT1, RPL35A, HMGA2, NTN4, TIMP1, CD44, S100A6, RPS19, EIF1, RPL34, RPS21, PTGS2, PTMA, MT2A,
RPS24, RPL23, COXFA4L3, VRK2, SLC38A1, NRG1, EREG, IER3, B2M, S100A10, TM4SF1, MARCKS, LOC102724023, SERPINE2, RPLP2, SAMD9, RPS29, ACTG1, RPL36, CAMK1D, TNNC1, EGR1, NAP1L1, RPS8, IFI6,
RBM39, SP100, CLMP, WSB1, HLA-B, RPLP0, GLIS3, HSPA5, RPL37A, PID1, ABL2, TMSB4X, PNRC1, RPL31, SEMA3A, DDIT3, AADAC, RPL19, RAB7A, DPYD, RPL9, OSMR, STC1, GNB1, RPL37,
RPL5, RPL32, BTG1, RPL30, RPS25, SIPA1L1, ARIH1, TIMP3, SERPINB6, LOX, RPL27A, SOX4, ERN1, FAM20C, MSRB3, RPL38, RPL28, RPL12, BASP1, PTPN12, RPL26, HEG1, THBD, PRSS23, RPS16
